Gene set: BF-03-RM76_10uM
Species: Homo sapiens
Database: Harmonizome dataset NIBR DRUG-seq U2OS MoA Box Gene Expression Profiles
Description: Dose=10uM, N-[4-[(4-ethylpiperazin-1-yl)methyl]-3-(trifluoromethyl)phenyl]-4-methyl-3-[[methyl(7H-pyrrolo[2,3-d]pyrimidin-4-yl)carbamoyl]amino]benzamide, Angiogenesis Inhibitors;Bcr-Abl Kinase Inhibitors;Inhibitors of Signal Transduction Pathways;Flt3 (FLK2/STK1) Inhibitors;FGFR3 Inhibitors targeting ABL1, BCR, FGFR3, FLT3, ABL2 (Novartis, 16085322)
Link: https://pubchem.ncbi.nlm.nih.gov/compound/16085322
Set type: drug perturbation
Association: gene-drug perturbation associations by differential expression of gene following drug perturbation
Measurement: gene expression by RNA-seq

Increased expression (206):
EIF4EBP1, ID3, FTL, GPX4, S100A6, RPS15, RPL37, SERF2, SQSTM1, SLC3A2, PHGDH, SLC1A5, RPL19, MZT2A, GRINA, RPL28, NUPR1, ATF4, MZT2B, C19orf33, MT1E, RPS27, BLVRB, GSTP1, RPLP2,
RPL18A, SFTPA2, HSPB1, MRPL13, GABARAP, DDIT4, TRIB3, HCFC1R1, GRN, SSC4D, RPL38, RPL36, FTH1, COX6A1, NOP53, RPL13A, KCNQ1, RPLP1, ITM2C, COX5B, GAPDH, PYCR1, ASS1, FSTL4, ATP5MC2,
COX6B1, LAMTOR4, TIMP1, SUN3, ERP29, FAU, VAT1, UPP1, SSR4, ERGIC3, NEURL3, RPS10, RPL15, INSC, LGALS3BP, BLOC1S1, RPS5, SCD, EEF1D, CST3, RACK1, CLU, PCK2, CD63, TMSB10,
FKBP2, ISG15, COX4I1, TSPO, TRIP6, UBC, RPL35, PHLDA3, HDAC5, IGFBP1, MVD, PRDX5, RPL31, PFDN5, CSRP1, NDUFA3, UBA52, TSC22D3, KIFC3, TMEM256, RELB, RPL8, SESN2, SHMT2, MDK,
ABHD4, PQBP1, KLF2, EIF3K, FES, ZNF428, DHRS3, ECI1, SLC6A3, VEGFB, RPS11, S100P, DHCR7, RPS2, PAFAH1B3, CEBPB, FDPS, RPL18, ALKBH7, CHPF, FGF21, STX10, HEXA, GPNMB, FAHD2B,
DMRT1, EIF1, SIRT2, AVPI1, KRT34, ANTKMT, MGST3, TNFRSF9, RPL37A, KRT4, MFGE8, QPRT, AKR1A1, CLN6, ABHD14B, CYB5R3, HS1BP3, RPL4, GDAP1L1, RPL35A, HMOX1, MMAB, MIIP, TNFRSF12A, AGPAT2,
EYA1, MRC2, TMEM219, IL32, NPC2, PGP, RDH12, CTSA, MAP2K3, FLOT2, RPS18, VPS28, RNASEK, RPL7A, IL4I1, CYGB, IGSF11, ITIH5, TOM1, FCGRT, RPL41, GET3, NUDT22, LRP10, NOXA1,
HMG20B, RFNG, SLFN5, LARP6, CHAC1, ACTR1B, ECH1, ATP6V0B, PNKD, APRT, MBD6, ELOB, SHC2, CTSD, ERG28, IFI30, BEST1, CDPF1, CRTAC1, UNC5B, RPSA, HINT2, CSTB, RNF181, ARRDC1,
TNNI3, C12orf57, RNF187, RHOC, AP1M2, NENF

Decreased expression (177):
MYEOV, TGM2, RRM2, COTL1, TPM1, JPT1, PTMA, RAN, TFDP1, HSP90AB1, RBM3, REXO2, SNX5, HNRNPA2B1, TUBA1B, HNRNPD, CALM2, TUBB4B, SRSF2, TPI1, HNRNPAB, DNAJC5, PRDX1, CCNE1, HRNR,
HSPA1A, NDUFAF8, MRPL14, VPS72, SRSF7, SDF2L1, GLS2, SERPINE1, CSE1L, MTCH1, PSMD2, CDC6, SRSF9, PCLAF, HNRNPC, FEN1, CYCS, CCN2, EIF3B, CCT7, IER3, KRT18, PGK1, CAV1, PGRMC1,
SLC25A21, PDXK, SUMO2, KPNB1, MAGEA3, TRA2B, ARPC2, SHC1, PSMD8, DNAJA1, XRCC6, ACTG1, FOXD1, YWHAQ, UBE2C, MRPS7, CLPTM1L, NPM1, EIF5AL1, NPR2, KIF5B, EIF2S1, HNRNPF, LDHA, DYNLL1,
MYL6, FTSJ3, MCM3, FUS, SLBP, KTN1, SRSF3, VCP, IPO4, TMED9, CCT6A, KCNN4, PRELID1, KRT15, MAGEA4, STMN1, CRELD2, PSMA1, YTHDF1, SERBP1, CAPZA1, HSPD1, SRMS, MORF4L1, YBX1,
ETV5, HSPE1, RBM8A, RAB34, MAGEA1, BOP1, SFXN2, BCLAF1, HACD3, TGFBI, SIVA1, PSPC1, CCT5, CCT2, SNU13, MRPL20, HSBP1, HDAC2, PGRMC2, FHL2, PPM1G, BAG2, LAYN, HEXIM1, LOC112694756,
DCTPP1, PMF1-BGLAP, CAMK2N1, HSPA8, MRFAP1, SNRPG, TFRC, GTF2A2, PNO1, CNBP, SFPQ, CCT4, ELAC2, PCMT1, PWP1, KLK6, PMEPA1, PCBP1, SURF4, DCBLD2, TCP1, PAICS, ATP5MC1, GINS2, ZNF207,
PSMB5, RUVBL1, TUBA1C, TMSB4X, BMP4, POLA2, YY1, EZR, CNN3, MFAP1, BMS1, RNPS1, ELAVL1, NEK7, TUBB, JPT2, COX7A2, PARP2, PRAME, SF3A1, WBP11, UBE2T, LSM5, PKM, CCDC80,
CREB3L1, POLR3K
